# GSE217552 3 V 5 FISETIN HUMAN

Organism: Homo sapiens
Source: Enrichr library RummaGEO DrugPerturbations 2025
Set type: genes differentially expressed after treatment with a drug or compound
Resource: https://rummageo.com/

Up-regulated or higher (722):
FAM193A RAB30 MFSD11 TIGD2 SOCS5 TATDN2 ZNF445 OSBP2 FRS2 RBBP5 ADIPOR2 PIGS SMAD4 FBXO42 ZBED6 PDRG1 CTSD ZBTB34 SMARCA2 FZD5 LAMP1 BHLHE40 HKDC1 ATG2B SESN2
KBTBD8 PTGER1 DENND5B FBXL3 YTHDF3 MTMR3 RRAD FNIP1 MAF1 INTS2 CCDC85B MED28 ATOSA CLDN4 ACD ZBTB22 PPP6R1 SLC66A1 TNFRSF10D MAP1LC3B RIPK2 RTN4R H3C7 HSPA1A PPP4R3A
TOM1 TENT4A OSER1 NBPF10 RLF SQSTM1 HMOX1 H1-10 ZNF805 FLCN YOD1 ENO2 AMH ZBTB44 METAP2 TLE1 RIC1 PDPR FAM171B TACC1 TLNRD1 CXXC1 IRF2BP2 AKR1C1 GLYAT
TERF1 BOD1L1 DNAJB6 RBM12 NPC1 BRD2 ADNP2 SART1 RBM15 SERINC1 ZFYVE27 CBL CCNT1 PRKCD IRX2 KIAA2013 BAMBI TMEM185A TNFRSF10B TMEM81 NOTCH2 EPHA2 PPM1D SLC36A1 FBXL17
VSIG2 H4C15 ARK2N MBTPS1 BCOR MAP3K9 DNAJB9 MAP2K3 KLF9 ATP6V0D1 SMCR8 PDZD8 MARCHF5 MYO5C ABHD5 MEX3C SLC48A1 LRIG1 ABTB2 ZNF354B PLIN2 MBOAT1 ZNF761 GAL3ST1 TOPORS
DDIT3 RNF185 TRIM26 EEIG1 ATXN1L SLC25A25 KIF3B RCC1 MRNIP CDPF1 MED29 STC2 ZNF441 ULBP1 PXYLP1 LSM11 OAZ1 CYP4F3 POLGARF WHAMM RHBDD2 EEIG2 BRD4 EPHA5 NBPF19
FBXO33 DUSP12 RRM2B ZNF292 GPN2 PRAG1 ZNF654 RICTOR SLC6A6 ZDBF2 SCAP ERO1B TRIM56 TENT5A HEXA NAA30 FOXJ3 RAB11FIP1 CCDC93 LPIN2 AKAP8L ZNF263 HSPA13 HIPK3 SOCS1
DIPK2A GCLM SKI KCNG2 SLIT3 BNIP3L SETD1A GCC1 HS3ST2 MINPP1 LOC102724428 MEGF8 BMAL1 POM121 NFKBIB REST GRN PELI1 SERPINC1 NOD1 WNT7B ALDH3A2 ATG2A AKR1C2 KLHL11
SLC35E4 FGFR1OP2 GHSR CNNM4 DAND5 F2RL2 RMND5A DUSP3 SOCS4 RNF139 SLC30A1 HIC1 H2BC5 SLC1A5 ARHGEF2 ANKRD12 COLEC12 OTP OSGIN1 ABCF1 RC3H1 DNAJC3 LIPT1 ABHD17B FGFRL1
H2AX NKX1-2 POM121C ZBTB10 SCAMP2 ZNF582 RELL1 ZSWIM6 CEP85L CEP152 ZNF213 CRY1 FBXO41 UBQLN2 RNF24 TRPV3 RSRC2 ATG9A BBC3 CNBD2 ALCAM OTUD1 EPHX1 CPT2 LRRC58
PHGDH SERTAD1 RHPN2 NEO1 SASH1 RNF122 KIAA0232 RYBP COLEC11 PCGF5 RNF40 UCK1 SPINT1 SAFB2 CMTM4 ZBTB41 EGR1 EIF1 BCL11B DYRK2 ZNF639 MRPL44 MGAT4A DESI2 SPSB1
NBPF12 CEP97 AVL9 ALLC GNPDA1 TXNRD1 B4GALT5 AJM1 MSANTD3-TMEFF1 XKR8 RUSC2 SLIT2 SYF2 H1-2 SRXN1 PPP1R15A ERCC3 HSPA1B ABHD4 CX3CL1 ZNRF2 STK35 TNIP2 FAM120AOS DDN
PHC1 SLC67A2 MYO1D PCNA ZNF136 DYNLL2 DNASE2 RAPGEF1 GDF15 PAG1 FBXO32 ATG13 CNST TRIM8 IKZF4 SDCBP SLC9A1 HAPSTR1 USP30 WIPF2 CDAN1 BMP2 PHF3 NCR3LG1 ZRANB1
P2RY14 SEPHS2 EIF4A3 EIF1AD PTPRU EPHB3 GABARAPL1 JMY NR2C2 UBXN6 LEMD2 TFAP2C THEM6 H2AZ1 FAM234B OGFR TMEM184C UNC5B CNOT4 GATA2 ZDHHC18 STIM2 TADA2B CCDC117 ZXDC
KLHL24 DYRK3 FNIP2 GSR ATP1B1 STK17B DGKD BRPF3 EPCAM MIEF2 ARHGAP35 MARCHF8 NBPF26 ZXDB PPM1A TMEM115 CTSA KLF10 RNF103 ZNF354C HSP90AA1 ZBTB43 PLCXD2 JADE1 AXIN1
RETREG2 PNPLA8 PAXBP1 TP53INP1 PRSS22 TRIAP1 SPATA2L REV3L TAF7 TPRA1 REEP4 FOXP4 DUSP14 CEP135 DCUN1D3 PDE7A ATMIN AMFR TP53INP2 TGFBRAP1 IRF2BPL GAREM1 CYTH3 EGFL7 RIMBP3
MCOLN1 CORIN TSC22D3 SCAF8 CDKN1B KLHL15 NR3C1 PTGES EXTL3 PLEKHM2 H2BC11 DEPP1 FBXW7 CLDN9 MFHAS1 TSC1 TIMM44 BAG1 RSRP1 CHAC1 SPIRE1 ZNF703 MED19 FAM168B MAPK8IP3
H1-0 IRF7 LRATD2 KAT6A TPBG TG ULK1 OSGIN2 NBPF14 CDK19 MKRN1 AMBRA1 PTPRM IL6R MED13 TNRC6C NCKAP5L EFNA1 DLX6 HBA2 FOXO3 CREG1 ALDH1L1 TMEM201 ATXN7L3
CTDSP2 FRG2 C3orf52 DDIT4 GFPT1 RUBCN RESF1 RNF168 GGA2 GOLT1A RBM14-RBM4 ALOX12 ACER2 ZCCHC2 EIF5 RXRB SHPK MID1IP1 ZIM3 GDE1 TRAF4 EDRF1 METRNL KITLG SH3BP4
PRR18 BCAM TGFBR3 TSHZ1 FNBP1 ZBTB21 TMEM127 SLC41A2 CREBRF GADD45B NIPBL PM20D2 IFIT5 FOXC1 HMGXB3 DNAJB1 TNRC6A UBN2 SETD1B UBTD2 GAN RNF169 RRAGC IRF1 MXD1
UBE2B GLCCI1 SERTAD3 TNXB ZNF197 LATS2 B3GALNT1 MAP3K2 ANKH ASPH DDIT4L ZFAND4 STX3 RUNDC1 AP1AR NAB2 HIPK1 TGFB1 ZC3H12C TNPO1 F8A2 CLPTM1 CAMLG IFRD1 ZCCHC12
CYLD XYLT1 NFATC3 ARID4B SHROOM3 GNA13 FBXO21 PMAIP1 INKA2 MGAT5 MAD2L1BP ZNF672 TAF3 BLTP3A ARIH2 SIX4 VPS39 SIRT1 ANKRD11 KMT2C RAD54L2 TET3 FAM107B IP6K1 TOB1
SMOX MARF1 ARID5A CALHM2 KANSL1 RAPGEF5 ZNF318 INTS15 PURA MED13L TMED7-TICAM2 CADPS RNF6 POLR2B RASGEF1B LYSMD3 VPS18 VOPP1 PLPP6 KLHL21 BICD1 FNDC7 CLDND1 HEXIM1 LMTK2
HNRNPL DYRK1A EIF4EBP2 ZC2HC1C RB1CC1 WTIP ZNF79 ZMAT3 SFTPA2 CNNM3 AOC2 TMEM167B RBM38 TOR1B FTL SMPD1 AFF1 KLHL28 H2AC25 SETD2 TBPL1 ZFAND5 EP300 GPBP1 RNF38
UBE2Q1 SAV1 MRM3 SPHK1 NBPF11 USP38 NPC2 NOCT KDSR MED23 NFIL3 PARP11 MYO10 CHMP4C SLC7A11 JTB ZNF143 LIMD1 LRRC8E REPIN1 BRIP1 H2BC4 ARHGAP21 FAM174B SLC39A9
RPP25 PI4KB MARVELD3 CLCN7 AP5B1 SZRD1 UHMK1 UBN1 SNAPC2 UBL3 TWSG1 SMIM13 SMAD7 NSMCE3 RNF39 SMC5 CREBBP ETFDH HAUS3 HNRNPR BCL2L11 MUL1 IER2 GTF2A1 VEZF1
CTDSPL2 DISP1 PODXL CALR H2BC12 SNX16 SLC25A44 FAM133B SP4 KCTD2 ALKBH5 UBALD2 IRS2 ZC3H18 TMEM129 ORAI2 SYVN1 MANEA NFKBIA MAN2A2 PKD1 CLIP2 CHTOP BAHD1 THEMIS
DOK7 FASTKD5 ZNF614 F8A3 NKX3-1 LAMA1 ZNF398 MAT2A PIP4P1 DGKQ DCP2 EHD1 SAMD5 CBX4 ZNF174 B3GNT3 KCTD7 MAFK NSG2 TAB2 CHMP1B MFSD6 PIM3 LARP6 ANKRD1
DEDD2 DAZAP2 MPZL3 PNRC1 ILRUN COL24A1 CPEB2 GULP1 EPS8 AMOTL2 CYB5R4 TSC22D4 ATP9A TMEM59 KIF26A PLEKHO2 DAG1 TEAD1 CSRNP1 MMP15 MEX3B ANKRD50

Down-regulated or lower (1101):
A2ML1, AARS1, AARSD1, ABCA12, ABCA7, ABLIM1, ACAD9, ACADM, ACLY, ACOT7, ACTG1, ACTN1, ACTR2, ACTR3, ACTR8, ACY1, ADAM15, ADAMTS14, ADGRE2, ADH5, AFAP1L2, AGPAT4, AGTRAP, AHCY, AIG1,
AK2, AK4, AKR1A1, ALDH16A1, ALDH1A3, ALDH3B2, ALDH4A1, ALDH7A1, ALDH9A1, ALG3, ALOX15B, ALS2CL, AMACR, AMIGO2, AMOT, ANAPC1, ANKEF1, ANO9, ANP32A, ANXA1, ANXA2, ANXA3, ANXA4, ANXA7, ANXA8L1,
AP1M2, AP1S1, AP2S1, APEH, APOBEC3C, APRT, AQP9, ARF3, ARHGAP1, ARHGAP26, ARHGDIB, ARHGEF10, ARHGEF37, ARHGEF4, ARHGEF9, ARL5A, ARMC6, ARMH3, ARPC1B, ARPC2, ARPC3, ARSD, ARTN, ASCC2, ASH2L,
ASMTL, ATIC, ATP10D, ATP2B4, ATP5F1A, ATP5F1B, ATP5F1C, ATP5MC1, ATP5MC2, ATP5MC3, ATP5PB, ATP5PO, AURKA, AURKAIP1, AVEN, B4GALNT3, B4GALNT4, B4GALT2, BABAM2, BDH1, BICD2, BLACAT1, BLTP2, BMS1, BNC1,
BOP1, BPNT1, BRIX1, BTBD2, C1orf116, C1QBP, C1QTNF6, C1RL, CA12, CA2, CAB39, CALD1, CALHM5, CALML3, CAMK2N1, CAMTA2, CAP1, CAPN1, CAPN2, CAPNS1, CAPNS2, CAPZA1, CAPZB, CARD10, CARD16,
CASP14, CASZ1, CAV1, CAV2, CBX5, CCDC191, CCDC61, CCDC85C, CCDC91, CCM2, CCNB1, CCND1, CCT2, CCT3, CCT5, CCT6A, CD24, CD44, CD47, CDC20, CDC37, CDH15, CDKN2A, CEACAM19, CELSR1,
CENPI, CERS3, CES2, CFAP251, CHCHD10, CHD1L, CHLSN, CKAP4, CKMT1B, CLCA2, CLDN1, CLEC16A, CLIC1, CLIC3, CLMB, CLMN, CLNS1A, CLSTN1, CLSTN3, CLTB, CLTCL1, CNDP2, CNIH1, CNN2, COG4,
COL1A1, COL1A2, COL4A5, COL4A6, COL6A3, COLGALT1, COPA, COPB1, COPS5, COPS7A, COQ2, CORO1B, COTL1, CPA4, CPNE1, CPSF2, CPSF3, CRABP2, CRIM1, CRTC1, CRYBG1, CRYZ, CSE1L, CSNK1A1, CSRP1,
CTDSPL, CTIF, CTNNBIP1, CTNND1, CTPS1, CTSC, CTTN, CUL9, CUTA, CWH43, CXCL1, CXCL14, CXCR1, CYB5R1, CYB5R2, CYP1B1, CYP27C1, DAB2IP, DARS1, DARS2, DBN1, DBNL, DCPS, DCTN1, DCTPP1,
DDA1, DDB1, DDR1, DDX1, DDX46, DDX56, DECR1, DERA, DESI2, DGKA, DHCR24, DHCR7, DHRS1, DHRS12, DIAPH1, DIP2A, DIRAS1, DIXDC1, DKC1, DKK2, DLG1, DLX2, DNAAF5, DNAH1, DNAJA3,
DNAJC11, DNAJC13, DNAJC15, DNASE1L1, DOCK7, DPP3, DSC3, DSG1, DSG3, DSPP, DTD1, DUOX1, DUOXA1, DUS2, DUSP7, DUT, DYNC1H1, DYNC1I2, DYNLL1, ECHS1, ECPAS, EDN1, EGFR, EHBP1, EHBP1L1,
EHF, EI24, EIF2S1, EIF2S3, EIF3C, EIF3D, EIF3K, EIF3M, EIF4E2, EIF5AL1, EIF5B, EIF6, ELMO3, ELOVL1, ELOVL6, ELP2, EML2, ENAH, ENC1, ENO1, ENOSF1, ENTREP3, EPGN, EPHA1, EPHA4,
EPHB4, EPN2, EPN3, EPRS1, EPS8L2, ERC2, ERG28, ERGIC1, ETFA, ETFB, ETHE1, ETV4, EVPL, F3, FABP5, FADS2, FAM114A2, FAM120A, FAM162A, FAM199X, FAN1, FAR1, FAR2, FARSB, FASN,
FASTKD2, FASTKD4, FAT1, FAT2, FBLIM1, FBN2, FDFT1, FDPS, FERMT1, FGD6, FGF11, FGFBP1, FHL2, FILIP1L, FLNB, FLOT2, FLRT2, FLRT3, FNDC3B, FOXE1, FOXN1, FPGS, FRMD4B, FRMD6, FRMD8,
FST, FTSJ1, FZR1, GABRE, GALE, GALNT6, GANC, GATB, GATD3, GBP1, GBP6, GDA, GDI2, GEMIN8, GFUS, GIPC1, GJA1, GJA5, GJB2, GJB5, GJB6, GLMN, GLO1, GLTP, GMPR2,
GMPS, GNA15, GNB1, GNG12, GNPDA1, GPD2, GPR68, GPSM1, GPSM2, GRAMD2A, GRHL1, GRHL2, GRHL3, GRID1, GRK6, GRSF1, GSDMB, GSDMC, GSDME, GSPT1, GSTA4, GSTP1, GSTZ1, GTF3C6, GTPBP4,
GYS1, HADH, HAS3, HDAC9, HDGF, HERC2, HES2, HIF1A, HIGD1A, HMGCS1, HNRNPA1, HNRNPA2B1, HNRNPD, HNRNPK, HOOK1, HOOK2, HOOK3, HRNR, HSPA4, HSPA4L, HSPB1, HSPD1, HTRA1, IARS1, IARS2,
IDH2, IDH3G, IFFO2, IFNGR1, IGFBP2, IGFL3, IGSF3, IGSF9, IL1A, IL1B, IL1RN, IL20RB, IL36G, IL4R, IMPDH2, INF2, INHBA, INO80B, INO80C, INO80E, INTS1, IPO11, IPO4, IPO5, IRAK1,
IRF6, IRX3, ITGA6, ITGB4, ITPR2, ITPR3, IVL, IVNS1ABP, JAG1, JAG2, JPH2, JPT2, JUP, KANK1, KANK4, KARS1, KAT2A, KAZN, KDM1B, KDM5B, KIAA1549L, KIF13A, KIF20A, KIF22, KIF26B,
KLF7, KLK10, KPNB1, KRABD3, KRT14, KRT31, KRT5, KRT6A, KRT6B, KRT6C, KRT7, KRT75, LAD1, LAMA5, LAMB1, LAMB3, LARGE2, LARS1, LDHA, LDHB, LDLR, LETM1, LGALS3, LGALSL, LIMA1,
LIMK2, LIPG, LMBR1, LMNA, LMNB2, LMO7, LOC102724560, LOC112694756, LONP2, LPIN3, LPP, LRBA, LRIG3, LRP11, LRRC41, LRRC59, LSM2, LSM4, LTB4R, LTB4R2, LTBP3, LY6D, LYPD3, LYPLA2, LZTS1,
LZTS3, MACF1, MACROH2A1, MAGED2, MAL2, MALL, MAOA, MAP4, MAP7D1, MAP7D3, MAPK13, MAPKAPK3, MARVELD1, MAST4, MBOAT2, MCC, MCCC2, MCRS1, MCU, MCUB, MEAK7, MED12, METTL1, METTL5, METTL8,
MGAM, MICAL1, MICAL2, MICALL1, MINK1, MKI67, MLF2, MLLT11, MMAB, MMACHC, MMP28, MMRN2, MMS19, MNMIP1, MOCOS, MORF4L2, MPG, MPHOSPH6, MPV17, MPZL2, MRPL12, MRPL23, MRPL24, MRPS16, MRPS18B,
MSN, MSRB3, MTAP, MTCH2, MTHFD1, MTREX, MTSS1, MVD, MVP, MYBBP1A, MYC, MYD88, MYH9, MYL6, MYO18A, MYO19, MYO1B, MYO1E, MYOF, MYORG, NAA15, NAV1, NAV2, NBEAL2, NCAPG,
NCK1, NCLN, NDE1, NDRG1, NDST1, NDUFA10, NDUFA9, NDUFB2, NDUFB8, NDUFS1, NDUFS2, NEBL, NECTIN1, NEFL, NEIL2, NELL2, NFATC2IP, NHP2, NIBAN2, NIFK, NIPSNAP1, NIPSNAP3A, NLRP1, NLRP2, NLRX1,
NME1, NME2, NME4, NMRK1, NMT1, NNMT, NOC2L, NOC3L, NOL10, NOL6, NOLC1, NOP58, NOP9, NOTCH3, NPAS2, NRDC, NRP2, NRSN2, NSG1, NSUN2, NT5DC2, NT5E, NUCKS1, NUDT3, NUP188,
NUP205, NUP93, NXN, OBSL1, OCIAD2, OLA1, OPTN, ORC3, ORC5, OSBPL5, OSMR, OTUB1, PA2G4, PAAF1, PABPC1L, PABPC4, PACS2, PAFAH1B1, PAICS, PALLD, PALMD, PAPSS1, PARD6G, PARN, PARPBP,
PARVA, PCBP4, PCDHB11, PCYT1A, PCYT2, PDCD11, PDCD1LG2, PDCD4, PDCD6, PDE9A, PDHA1, PDLIM1, PDLIM5, PDLIM7, PDPN, PDZD11, PFDN6, PFKL, PFKM, PFKP, PFN1, PGAM4, PGK1, PGM2, PHB1,
PHKB, PHLDA1, PHLDB2, PI4K2B, PICALM, PIGN, PIP4K2B, PITPNA, PITPNM3, PITRM1, PKM, PKN1, PKP1, PKP3, PLA2G4A, PLA2G4E, PLA2G4F, PLA2R1, PLAU, PLCD1, PLCH2, PLEC, PLEKHG5, PLEKHN1, PLGRKT,
PLK2, PLOD3, PLS3, PLSCR3, PM20D1, PMF1-BGLAP, PML, PMP22, PMVK, PNLIPRP3, PNPLA3, PNPT1, POF1B, POFUT1, POLD2, POLH, POLR1A, POLR2E, POLR3G, PORCN, POSTN, POU2F2, PPA1, PPA2, PPCS,
PPM1F, PPP1R13L, PPP1R14A, PPP1R21, PPP2R2C, PPP4R1, PRELID1, PRKDC, PRMT1, PRMT2, PRMT3, PRMT8, PRNP, PROC, PROM2, PRORP, PRPF38B, PRSS23, PRXL2A, PSMB2, PSMD13, PSMD2, PTGES2, PTGES3, PTGFRN,
PTGS2, PTHLH, PTK2, PTK6, PTP4A3, PTPRA, PTPRF, PTPRK, PTPRZ1, PUS7L, PWP1, PYCR1, PYDC1, PYGB, PYGL, RAB10, RAB11A, RAB25, RAB38, RAB3D, RAB3GAP1, RAB5B, RAB6A, RABEPK, RABGGTA,
RABL6, RAD23B, RAET1G, RAET1L, RAI14, RALA, RAP1GAP2, RAPGEFL1, RARG, RB1, RBBP8, RBCK1, RBM3, RBM41, RBMS2, RBMX, RCAN1, RDH11, RECQL, REXO2, RGL2, RHBDD1, RHBDF2, RHBDL2, RHCG,
RHOC, RIN1, RIN2, RIOX2, RIPK4, RMDN1, RNASE1, RNASEH1, RNF128, RNF167, RRAS, RRP12, RRP15, RSU1, RTKN, RTL8C, RUSF1, RUVBL1, RWDD4, RXRA, RYK, S100A10, S100A11, S100A2, S100A3,
S100A6, S100A8, S100A9, SAA2, SACK1A, SACK1B, SACK1C, SBNO2, SCARB1, SCD, SCD5, SCEL, SCFD1, SCO2, SDC1, SDHC, SDK2, SEC14L2, SELENOW, SEMA3C, SEMA4A, SEMA4B, SEMA5B, SEPTIN2, SEPTIN8,
SEPTIN9, SERBP1, SERINC2, SERPINA2, SERPINB1, SERPINB13, SERPINB2, SERPINB3, SERPINB4, SERPINB5, SERPINB7, SERPINE2, SERPINH1, SESN3, SGSM2, SH3BP1, SH3BP2, SH3D19, SH3PXD2A, SH3RF2, SHARPIN, SHC1, SHC2, SIGMAR1, SIN3B,
SIPA1L3, SIRPA, SLAIN2, SLC15A4, SLC20A2, SLC24A1, SLC25A10, SLC25A13, SLC25A21, SLC25A22, SLC25A29, SLC25A39, SLC25A43, SLC28A3, SLC2A1, SLC2A4RG, SLC2A6, SLC2A9, SLC30A9, SLC35A4, SLC35B2, SLC35F5, SLC37A2, SLC38A5, SLC39A13,
SLC67A1, SLC6A11, SLC6A15, SLC71A2, SLC75A1, SLC7A5, SMARCA4, SMARCAL1, SMARCC1, SMC6, SMIM30, SND1, SNRPD3, SNU13, SNX17, SNX3, SOAT2, SORL1, SPAM1, SPCS1, SPG11, SPINK5, SPTBN1, SPTBN2, SPTLC3,
SQLE, SQOR, SRBD1, SRD5A1, SRI, SRMS, SRP72, SRPK1, SRSF3, SRSF7, SSH3, ST3GAL3, ST6GALNAC2, STAMBP, STAP2, STAT6, STEAP3, STEAP4, STK25, STMN1, STON2, STUB1, STX12, STXBP2, STYXL1,
SUCLG2, SULF2, SVIL, SYNGR2, SYTL1, TAF1, TAGLN2, TANC2, TAX1BP3, TBC1D22A, TBCK, TCF7L1, TCP1, TENM2, TENM4, TGFB1I1, TGFBI, TGM1, THBS2, THOC2, THSD4, TINF2, TMBIM1, TMEM141, TMEM14B,
TMEM154, TMEM165, TMEM237, TMEM40, TMEM43, TMEM79, TNFAIP3, TNFRSF21, TNFRSF25, TNIP1, TNPO2, TNS4, TOM1L2, TOMM20, TOP6BL, TP53, TP53I3, TP63, TPM1, TPM3, TPM4, TPX2, TRAPPC1, TREM2, TRIM29,
TRIP13, TRIP6, TRPC4AP, TRPT1, TSPAN1, TSPAN4, TSPO, TSR3, TTC12, TTLL11, TTLL12, TTPAL, TUBA1A, TUBA1B, TUBA1C, TUBA4A, TUBB, TUBGCP2, TXN2, TXNIP, UBAP2L, UBE2K, UBE2Q2, UBE3C, UCHL5,
UGP2, UHRF1, UQCC2, UQCRC2, UROS, USP40, UTP20, UTP4, VARS1, VASP, VCL, VDAC1, VEZT, VGLL1, VIPR1, VMA21, VPS35L, VPS52, VPS53, VSNL1, VSTM2L, VWA5A, WARS1, WDFY2, WDR1,
WDR3, WDR36, WDR77, WNT7A, XDH, XPO5, XPOT, XRCC5, YTHDC2, YWHAB, YWHAQ, YWHAZ, ZBED2, ZBTB4, ZCCHC17, ZFP36L2, ZFYVE21, ZMYM1, ZNF117, ZNF185, ZNF561, ZNF710, ZNF750, ZSCAN30, ZWILCH,
ZYX

Study: GSE217552
